Organism: Homo sapiens
Source: Enrichr library LINCS L1000 Chem Pert
Set type: genes differentially expressed after treatment with a drug or compound
Resource: https://clue.io/

Up-regulated or higher (131):
- ABHD4 (abhydrolase domain containing 4, N-acyl phospholipase B)
- ADGRG1 (adhesion G protein-coupled receptor G1)
- AKR1C3 (aldo-keto reductase family 1 member C3)
- ANXA1 (annexin A1)
- APOD (apolipoprotein D)
- ATF3 (activating transcription factor 3)
- ATF4 (activating transcription factor 4)
- AZIN1 (antizyme inhibitor 1)
- BRD2 (bromodomain containing 2)
- BTG1 (BTG anti-proliferation factor 1)
- CADPS2 (calcium dependent secretion activator 2)
- CBR3 (carbonyl reductase 3)
- CCL18 (C-C motif chemokine ligand 18)
- CCNG2 (cyclin G2)
- CDKN1C (cyclin dependent kinase inhibitor 1C)
- CEP15 (centrosomal protein 15)
- CHI3L1 (chitinase 3 like 1)
- CHRDL1 (chordin like 1)
- CLDN10 (claudin 10)
- CMAHP (cytidine monophospho-N-acetylneuraminic acid hydroxylase, pseudogene)
- CTH (cystathionine gamma-lyase)
- CTSK (cathepsin K)
- CXCL12 (C-X-C motif chemokine ligand 12)
- CXCL2 (C-X-C motif chemokine ligand 2)
- CYP1B1 (cytochrome P450 family 1 subfamily B member 1)
- DAPK1 (death associated protein kinase 1)
- DCN (decorin)
- DDIT3 (DNA damage inducible transcript 3)
- DEPP1 (DEPP autophagy regulator 1)
- DEPTOR (DEP domain containing MTOR interacting protein)
- DNAJB2 (DnaJ heat shock protein family (Hsp40) member B2)
- DPP4 (dipeptidyl peptidase 4)
- DSP (desmoplakin)
- DST (dystonin)
- EAPP (E2F associated phosphoprotein)
- EFNA1 (ephrin A1)
- ELOVL2 (ELOVL fatty acid elongase 2)
- EPAS1 (endothelial PAS domain protein 1)
- EZH1 (enhancer of zeste 1 polycomb repressive complex 2 subunit)
- FAM13A (family with sequence similarity 13 member A)
- FMO2 (flavin containing dimethylaniline monoxygenase 2)
- FNBP1 (formin binding protein 1)
- FNTA (farnesyltransferase, CAAX box, subunit alpha)
- GABARAPL1 (GABA type A receptor associated protein like 1)
- GAS1 (growth arrest specific 1)
- GATA3 (GATA binding protein 3)
- GLA (galactosidase alpha)
- GLS (glutaminase)
- GOLGA8A (golgin A8 family member A)
- GPC3 (glypican 3)
- GPM6B (glycoprotein M6B)
- GPNMB (glycoprotein nmb)
- H2AC6 (H2A clustered histone 6)
- HBP1 (HMG-box transcription factor 1)
- HERPUD1 (homocysteine inducible ER protein with ubiquitin like domain 1)
- HLA-E (major histocompatibility complex, class I, E)
- HMOX1 (heme oxygenase 1)
- HNRNPA1 (heterogeneous nuclear ribonucleoprotein A1)
- HNRNPD (heterogeneous nuclear ribonucleoprotein D)
- HNRNPDL (heterogeneous nuclear ribonucleoprotein D like)
- HSPA6 (heat shock protein family A (Hsp70) member 6)
- IFRD1 (interferon related developmental regulator 1)
- IGL (immunoglobulin lambda locus)
- IRS2 (insulin receptor substrate 2)
- ITM2A (integral membrane protein 2A)
- JCHAIN (joining chain of multimeric IgA and IgM)
- KDM3A (lysine demethylase 3A)
- KLF4 (KLF transcription factor 4)
- KLF6 (KLF transcription factor 6)
- KLHL21 (kelch like family member 21)
- KRT14 (keratin 14)
- KRT15 (keratin 15)
- LTF (lactotransferrin)
- MAF (MAF bZIP transcription factor)
- MAN1A1 (mannosidase alpha class 1A member 1)
- MFAP5 (microfibril associated protein 5)
- MXI1 (MAX interactor 1, dimerization protein)
- N4BP2L1 (NEDD4 binding protein 2 like 1)
- NEU1 (neuraminidase 1)
- NFIL3 (nuclear factor, interleukin 3 regulated)
- NFKBIA (NFKB inhibitor alpha)
- NLRP2 (NLR family pyrin domain containing 2)
- NMRK1 (nicotinamide riboside kinase 1)
- NOTCH2NLA (notch 2 N-terminal like A)
- NRIP1 (nuclear receptor interacting protein 1)
- NUPR1 (nuclear protein 1, transcriptional regulator)
- OGA (O-GlcNAcase)
- OSBPL1A (oxysterol binding protein like 1A)
- PIK3C3 (phosphatidylinositol 3-kinase catalytic subunit type 3)
- PIK3IP1 (phosphoinositide-3-kinase interacting protein 1)
- PIP (prolactin induced protein)
- PLSCR1 (phospholipid scramblase 1)
- PNRC1 (proline rich nuclear receptor coactivator 1)
- POSTN (periostin)
- PTGIS (prostaglandin I2 synthase)
- RABGAP1L (RAB GTPase activating protein 1 like)
- RALA (RAS like proto-oncogene A)
- RASGRP1 (RAS guanyl releasing protein 1)
- RB1CC1 (RB1 inducible coiled-coil 1)
- RELN (reelin)
- RGS2 (regulator of G protein signaling 2)
- RIOK3 (RIO kinase 3)
- RNASE4 (ribonuclease A family member 4)
- RSRP1 (arginine and serine rich protein 1)
- SAT1 (spermidine/spermine N1-acetyltransferase 1)
- SCGB1D2 (secretoglobin family 1D member 2)
- SEMA3C (semaphorin 3C)
- SIDT2 (SID1 transmembrane family member 2)
- SKAP2 (src kinase associated phosphoprotein 2)
- SLC25A36 (solute carrier family 25 member 36)
- SLC37A4 (solute carrier family 37 member 4)
- SLC38A2 (solute carrier family 38 member 2)
- SOD2 (superoxide dismutase 2)
- SOX4 (SRY-box transcription factor 4)
- SPON1 (spondin 1)
- SSBP2 (single stranded DNA binding protein 2)
- ST6GALNAC2 (ST6 N-acetylgalactosaminide alpha-2,6-sialyltransferase 2)
- STX1A (syntaxin 1A)
- TBC1D15 (TBC1 domain family member 15)
- THBS2 (thrombospondin 2)
- TMPRSS3 (transmembrane serine protease 3)
- TNFAIP3 (TNF alpha induced protein 3)
- TRPS1 (transcriptional repressor GATA binding 1)
- TSC22D3 (TSC22 domain family member 3)
- TXNIP (thioredoxin interacting protein)
- VNN1 (vanin 1)
- VTCN1 (V-set domain containing T cell activation inhibitor 1)
- WASHC4 (WASH complex subunit 4)
- WIPI1 (WD repeat domain, phosphoinositide interacting 1)
- YPEL5 (yippee like 5)
- ZNF451 (zinc finger protein 451)

Down-regulated or lower (53):
ACTN1 AK1 ARHGDIA CCN1 CCND1 CDC25A CDCA4 CDH2 COL6A1 CTSZ CYB5A DACH1 DLC1 DUSP14 ECM1 EMP1 EPHX1 F3 FABP6 FOSL1 GAD1 HAS2 HSPA1A IGFBP5 KRT13
KRT4 KRT5 LEF1 LOC283683 MALL MAP2K3 MAT2A MSX1 NOP16 PCP4 PDE8B PI3 PITX1 PMEPA1 RHOBTB3 RRS1 S100A2 SLC7A1 SLPI SMAGP SOX11 SPRR3 STC1 TMEM158 TPM4
TPPP3 WNT5A YTHDF1

Gene set: LJP006 HME1 3H-GSK-2126458-1.11
